Pafah1b1 KO mouse GSE35366 sample 1638
Mus musculus, Enrichr library Gene Perturbations from GEO

Study: GSE35366
Set type: genes differentially expressed after knockdown, knockout, mutation or overexpression of the named gene
Resource: http://www.ncbi.nlm.nih.gov/geo/

Up-regulated or higher (302):
Grk3, Kctd18, Tnk2, 6330418B08Rik, 1200015M12Rik, 4933439C10Rik, Arglu1, Gusb, 6530406A20Rik, Lsm12, Rsph10b, Igfbp3, Nos1ap, Prodh, C920006O11Rik, Tekt2, 9430098F02Rik, Firre, Apoc1, Rbm39, Tlr7, 4930535I16Rik, Gm14399, Tm4sf5, Lhx8,
BC051142, Shisa4, Col24a1, Itih2, Mks1, 4930431P19Rik, Arhgap36, Rbm45, Nrp, Reck, Pla2g4e, Wdr83os, Crhbp, Chic2, Sgms1os1, Rps6kb2, Cpeb1, 9230108I15Rik, Cabp1, Lgals3, Pnlip, Ecel1, Rbm12, Gm20274, 9930017N22Rik,
Pfn1, Gas5, Tekt4, Gm19544, Mirlet7b, Uggt2, B830012L14Rik, BC027231, Ap2a2, Pik3ip1, Rdh9, Ermardl1, Dhrs11, Adcy9, Lsm11, 1700100M05Rik, A930013F10Rik, BC046401, Coro6, Plek, Ube2e2, Col6a1, Klhl40, Scg5, Pcyox1l,
Tsc22d3, E4f1, Mrpl55, AI854517, Ovol2, Tmem87a, AU019559, Serpina3n, Kcnj4, Ubald2, Clmb, Nrros, Src, Sgpl1, Gm2192, Slc47a1, Ccn2, Ebf3, Bend5, Irs4, Retsat, Id1, Zdhhc4, Pnpla7, Timm9,
Nt5c2, Serping1, Cacng5, Srsf5, Bmp6, Nt5dc2, Kcnab2, 1700056N10Rik, Cd68, Arrdc2, Sft2d3, Agt, Lsp1, Trim35, Cyp2d22, Susd6, Kif1a, Ankrd16, Fam76b, Ccl17, Usp54, Inpp5k, C130015C19, Cidea, 1500004F05Rik,
Txnip, Cebpa, Pabpn1, Yrdc, Slc35b3, Krt73, Gm2223, Flnb, C77673, Ssh3, Zfas1, 9330179D12Rik, Ccl2, Fam107a, Blnk, Cirbp, Rapgef1, Nsg2, Calcr, 6030422H21Rik, Neat1, 4432414F05Rik, AA409587, Kcnk6, Ugt1a10,
Brap, 5730416O20RIK, Vamp1, 1700080G18Rik, Meg3, Thbs3, Ino80c, 1200016E24RIK, Lgals3bp, Mt2, Mxra8, Cd163, Tollip, Mettl27, Cpxm1, Spns2, Slc6a20a, Tub, D7Bwg0826e, Lyz1, Slc18a3, Zscan29, Zswim7, Slc10a4-ps, Zfp408,
Plekhg5, Cuedc1, Olfml1, 9130022E09, 6430706D22Rik, Ahi1, Cep295, Emc8, C1qc, Adat2, LOC100504965, Snapc4, Zscan25, Eva1a, Gjb6, Cpne2, Cacna1d, 5033430I15Rik, Pla2g3, Dffb, Ctxn3, Bloc1s6, Ephx1, LOC100503888, Zfp335,
Trip6, AI503301, Ache, Col23a1, 4833441D16Rik, Wtip, Rev1, Spaca6, Xaf1, Lyz2, Cort, Myl1, Chst8, Zfp777, Gm15706, Mt1, Ciart, Reno1, 1500015A07Rik, Arih2, Mrap2, Frmpd1, Trp53inp1, Pcgf1, Map3k6,
Gm3893, Rps4l, Pmch, Fkbp5, 5730480H06Rik, Gm4988, Stk25, Lrrc47, E430024C06RIK, 2610507I01Rik, Smim3, Omd, Sult1a1, Amy1, Gm3892, A730034C02, Ackr1, Tmem212, LOC100047123, 6720462K09Rik, Prr3, Apod, Erc2, Pmp22, Parp12,
Hap1, Slc18a2, LOC100505087, Myoc, Abcc4, Spp1, Gm19313, Ovgp1, E330018D03RIK, P3h3, Pmaip1, Slc25a12, Ctdsp2, Rbm22, Arrdc4, Klf15, Cdkn1a, Adra2a, Slc2a4, Rbm11, Ksr1, Fnbp4, Nploc4, GM19858, A2m,
8030445P17Rik, Cd109, Kcna5, Anks3, Hcfc1, Rapgefl1, 1810010H24Rik, C4b, Zfp36, AW050198, Leng8, Rbak, Snhg11, Akap8, 4933411D12Rik, Gm3579, Hddc3, Dis3, Zswim8, LOC100040377, Eno3, Gdpd3, 2310058N22Rik, Ifi30, 3930401B19Rik,
AY512938, AI428301

Down-regulated or lower (297):
1110002E22Rik, 1500004A13Rik, 2010315B03Rik, 2610021A01Rik, 2810002D19Rik, 2900092D14Rik, 4833414E09Rik, Grp, 9230114K14Rik, 9330102E08Rik, 9330184L24Rik, A030001D20Rik, A330008L17Rik, A330009N23Rik, A830029E22Rik, Aasdh, Abca8a, Abhd10, Abhd6, Acaa1b, AI451458, Aif1, Alas2, Ampd3, Ankrd45,
Ankrd49, Aox4, Aplnr, Aqp1, Arap1, AW146154, AW209491, B930025B16Rik, Baalc, Bank1, Bcs1l, Brip1os, Brix1, Btg2, C030007I01Rik, C030013G03Rik, C330006P03Rik, Ca8, Caap1, Calml4, Capn3, Casp8ap2, Cav1, Ccna2, Ccnb2,
Ccnd1, Cd24a, Cdh9, Cdk1, Cdk5rap1, Celrr, Cetn2, Chac2, Chi3l1, Chmp1b, Chordc1, Chtf8, Cks2, Cldn2, Clic6, Creld2, Crh, Cyb5d2, Cyb5r4, D15Wsu126e, Dctn5, Ddit4l, Dlx6os1, Drc5, Dsel,
Dubr, E430010N07Rik, Ecrg4, Efhd1, Egr2, Epha3, Ephx2, Ermn, Ets1, Exph5, Fabp7, Fam111a, Fam199x, Fam81a, Fat3, Fmo1, Folr1, Fos, Fpgt, Fut9, Fv1, Gabra2, Gal3st4, Gigyf2, Gins4,
Gkn3, Gm12371, Gm21953, Gpr155, Gpr17, Gpr34, Gpr6, Grk5, H2ac23, H2bc13, H2bc4, H3c14, H3c15, H3c2, Hapln1, Higd1c, Icam2, Idi1, Ier2, Ifit1bl1, Ifrd2, Ift70a1, Ift80, Il2rg, Il33,
Iqcc, Itgb8, Jpt2, Kbtbd7, Kcna4, Kcne5, Kcnh5, Kcnv1, Kctd16, Kctd21, Kctd4, Krt12, Leng1, Lin7a, Lipc, Lipo1, LOC100040601, LOC100505027, Lpar6, Lrif1, Lrrtm3, Mal2, Mamdc2, Med11, Med20,
Megf11, Mettl16, Mettl3, Mfge8, Mki67, Mkks, Mobp, Mrm3, Mrpl36, Mtrr, Myo7a, Naf1, Ncbp2, Nectin3, Nexn, Nlk, Arc, Npm3-ps1, Npy5r, Nr4a1, Nxph2, Olfml3, Olig2, Ovca2, P2ry13,
Pabir2, Pak6, Pam, Papolg, Paqr9, Pbk, Pcdh20, Pde5a, Pgpep1, Pierce2, Pla2g4a, Plekhh1, Plod2, Pnp, Pnp2, Pnpla3, Poglut2, Ppp1r3c, Ppp1r3d, Proca1, Prr18, Prr32, Ptchd1, Ptrh1, Pttg1,
Pxdc1, Pycr1, Rarb, Rexo4, Rgcc, Rgs7bp, Rhoq, Rlbp1, Ro60, Rorb, Rpa3, Rpl17, Rpl31, Rxrg, S100a1, S100a13, S1pr5, Samd9l, Sc5d, Sdf2l1, Selplg, Serpinh1, Sfxn4, Sgpp2, Slc16a7,
Slc33a1, Slc38a5, Slc40a1, Slc67a2, Slco1c1, Slitrk4, Smim11, Snx16, Sod2, Spag1, Spink10, Sppl2a, Srpk1, St6gal2, St8sia4, Syce2, Synj2bp, Taf15, Tafa1, Tasor, Tek, Thap2, Timm21, Tmem100, Tmem107,
Tmem119, Tmem123, Tmem126b, Tmem278, Tmem51, Tmsb15l, Tnc, Tnfaip8, Tppp, Trps1, Ttr, Tvp23b, Tyw3, Ube2c, Ube2t, Ubxn2b, Ubxn7, Ugt8a, Usf1, Vegfc, Vgll4, Vps26c, Wfdc18, Wtap, Zbtb38,
Zbtb41, Zbtb9, Zfp146, Zfp322a, Zfp386, Zfp40, Zfp438, Zfp458, Zfp563, Zfp58, Zfp583, Zfp60, Zfp65, Zfp697, Zfp758, Zfp759, Zfp937, Zfp960, Zmat1, Zmym1, Zscan22, Zscan26
